Clopidogrel_NCI-H460
Homo sapiens, Harmonizome dataset Tahoe Therapeutics Tahoe 100M Perturbation Atlas

Clopidogrel perturbation in NCI-H460 cell line (Tahoe Therapeutics)

Set type: drug perturbation
Association: gene-drug perturbation associations by differential expression of gene following drug perturbation
Measurement: gene expression by RNA-seq

Increased expression (100):
CD55, FN1, PDE4D, HSPA5, SOD2, EFNA5, TM4SF1, PGK1, NAMPT, CANX, PSD3, ASPH, CDH11, DYNC1H1, PCBP3, MCL1, BZW1, DST, INHBA, CDH13, HSP90AB1, RASSF8, ABL2, ADAMTS6, TPT1,
GDA, STC1, FNDC3A, NPM1, AGAP1, GBE1, SLC2A3, ELL2, LIMCH1, PITPNC1, ITPRID2, EPB41L3, PM20D1, TRIO, SAMD4A, BASP1, ERRFI1, OGA, SPTBN1, FMNL2, PDE10A, PJA2, MYOF, DGKD, SH3KBP1,
HERC4, AKAP13, NT5C2, ESYT2, SERPINE2, HSP90B1, SRGAP1, CXCL8, PRELID2, ITGB1, AHNAK, FNDC3B, TGFBR1, BIRC6, ADGRD1, LDHA, CTSL, UBC, KDM3A, LRRFIP1, CYP1B1, DNER, ATP2B1, LAMC1, DOCK5,
RBM39, CD44, SLC38A2, FNIP1, TBC1D8, BMERB1, SOX4, TMSB4X, PRRC2C, NAP1L1, DOCK4, ZC3H11A, USP34, TBXT, DDX5, IQGAP1, MAML3, CALU, SPAG9, ENO1, CTNNA1, TFPI2, HNRNPH1, SMAD2, RERE

Decreased expression (100):
GAPDH FTL FTH1 RPLP1 P4HB TMSB10 RPS6 HSP90AA1 RPL35A RPS19 HILPDA EEF2 RPL23 RPS2 RPL36 EGR1 RPL28 HSPD1 RPS8 POTEF PKM PFN1 RPL37A RPS12 YBX1
RPS23 RPS29 ASTN2 RPS27 RPS20 RPS17 RPL39 RPL31 LGALS1 PHLDA1 ATP5F1E RPL17-C18orf32 HMGA1 RPL27 DPP10 RPL9 ATP5F1B SLC7A11 RPL35 POLR2A HLA-A RPL11 ANTXR1 CITED2 RPS5
RPLP2 RPL21 SHC1 RPS14 RPL26 RPL5 FOSL1 ATF4 PCBP2 ACTG1 RPL34 TUBA1B RPS25 LAMA5 NFKB1 LDHB RPS16 RPS21 GNAS TSC22D2 GUK1 CADM2 ZFP36 PPDPF ISG15
COX7C LOC112694756 LYPLAL1 TOB1 PDIA3 RNF145 RPS10 RPS4X MAP1LC3B RPS13 S100A10 ALDH3A1 RPL32 NQO1 ATP1B3 NUCKS1 NUFIP2 DSTN MEF2D LUC7L3 RPL27A AP1S3 RPL37 SH3BGRL3 NFKBIZ
